SGF29
Homo sapiens, Harmonizome dataset LINCS L1000 CMAP CRISPR Knockout Consensus Signatures

SAGA complex associated factor 29 (NCBI Entrez Gene Database, 112869)

Link: https://ncbi.nlm.nih.gov/gene/112869
Set type: gene perturbation
Association: gene-gene associations by differential expression of gene A following perturbation of gene B
Measurement: gene expression by L1000 assay

Increased expression (250):
TMEM176B, MMP12, PGAM1, AKR7A3, AKR7A2, TMEM176A, SNX11, CBX1, RNASE1, PTK2, CXCL9, COLEC12, FGL2, ENPP2, ATP8A1, TMEM14A, CD8A, TMEM106C, SAMSN1, GZMB, PRF1, DEGS1, TFF3, LUC7L3, TRIB2,
THBS1, COL1A2, AOC1, CALD1, IL2RB, RPS6KA5, TOX3, CCL4, C1QA, GZMA, GNG11, ARPP19, LPCAT1, CDC42EP3, SPINK2, CASP1, KIF1B, GBP1, CTSZ, SGMS1, RCAN2, CD2, IDO1, EPB41L3, RANBP1,
CXCL10, DHFR, MAP7, EPHB2, TYMP, EGLN3, CXCL11, CTNNAL1, OLFM1, HMGB2, PLS3, HMGB3, FCGR2B, BASP1, GZMH, HOXB6, ALDOB, KLRK1, INSIG1, ENO1, XPO7, SLC16A1, HSD17B8, REG3A, CCNA2,
CHN2, PTPRN2, PRUNE2, XCL1, SRSF1, PSRC1, RASIP1, NELL1, CCNB1, CCR5, RHOBTB3, SMAD6, ADIRF, DOCK10, ATG3, DPYD, SKP2, PSIP1, MCTP1, ACAA2, RXRA, FBN1, TOP2A, PRKAR2B, OGT,
SLAMF7, ANKS1B, CD86, PRDX4, IL17RB, DNASE1L3, POLE2, SNX10, FNBP1L, ZWINT, CXCL12, NUSAP1, TGFBR2, LGR4, CCR7, FANCL, CXCL14, SLC27A2, PDGFD, PITPNC1, DAB2, CD300A, GUCY1A1, NTS, CAPRIN1,
VCAM1, CTBP2, HEPH, LANCL1, SCD, CANT1, TBXAS1, BCHE, ANPEP, PRKACB, CDC45, PMP22, REG1A, EMC2, HLA-DPA1, REG1B, DPP4, CLDND1, NDRG1, DLGAP5, KHK, CENPU, LBR, FRZB, CD3D,
PTGES3, PBX3, GBA3, AIF1, RSAD1, FEN1, GZMK, COXFA4L2, CCL13, GLO1, BPHL, SRGN, ARMC8, PALLD, ATP8B1, TSPAN12, NEFH, STAB1, EDNRB, PBK, C3AR1, GSTA4, CDC42BPB, TTC38, SRP9,
RESF1, GPR37, RGS5, CACNA1A, PCK1, FCER1G, DMXL2, TRMT5, FOXF1, EPHX2, AK4, SNX7, NTRK2, KIF20A, CDK1, SEPTIN8, FCGR2A, C1QB, GIMAP6, ITGAL, MS4A4A, YWHAQ, HNRNPA2B1, ECI2, NETO2,
POLG2, AP2B1, KPNA2, ELL2, KCNJ2, FSD1, MMD, MTHFD1, ABHD6, JPT1, PIR, SSBP2, SHMT2, TXNDC15, CPB1, RACGAP1, ITFG1, ZBTB20, RNASE6, ARHGAP29, CD48, RHOA, CCDC85B, CDCA4, CTSC,
ADGRF5, IPO13, RRM2, GUCY1B1, NPR3, BATF3, HNMT, CARMIL1, ITM2A, ZNF589, GINS2, LGALS2, CD81, USP32P2, ASXL2, GPR88, AOAH, CPS1, ERAP2, PSMD10, PRKCB, FUT8, CDC7, CDC25B, CD209

Decreased expression (250):
GNAS, GAPDH, LTF, S100P, MMP7, CYP4B1, AQP3, SLPI, CXCL8, DKK1, HSPA1A, GABRP, UCP2, MSLN, LCN2, MT1X, TNIP1, INAVA, ELANE, KRT7, TACSTD2, C3, PROM1, GPX7, FABP4,
CRISP3, OBSL1, S100A8, CSTA, SCGB2A1, DHRS2, SCGB1A1, MFAP5, CA2, EGFL6, GLOD4, TNFAIP3, ATF3, KRT15, MSMB, RGCC, MAP1LC3B, MS4A3, SNHG32, ATP6V0B, TENT5A, FABP7, GRN, HBB, CEBPB,
KRT5, CCL20, CD55, PSCA, CEBPA, EYA2, TCN1, TACC2, KRT23, LMO2, OSBPL2, PLAUR, KRT13, YPEL5, PPP1R15A, NEU1, KCNJ16, ZNF281, FGG, CEACAM8, SLC2A10, SIK1, QPCT, PNMA8A, PRAME,
OXTR, ELF1, SLC6A14, EDN3, CLEC11A, MT1F, GRWD1, PLBD1, HMOX1, DEFA4, PITX3, MUC5B, CDKN1A, CFB, RND3, PLK3, SMAD3, YBX3, TNFRSF10B, S100A12, TNNC1, SGK1, RBMS1, MYBPC1, LGALS3BP,
DEFB1, MIR22HG, BCL3, ANXA1, WFDC2, ALDH3B1, ZFP36L2, DNAJB2, HACD1, MT1M, FGF9, MBOAT7, EMP1, HIGD2A, TMED3, IRS2, SERPINB2, MPO, HSD17B2, VTCN1, EPHA2, KLF2, SERPINB7, KLHL21, XIC,
HBD, ALDH3B2, CIB1, IL1RN, AKR1C2, STC2, SOX11, F5, FHL1, TMEM243, NUP58, CHI3L1, CDH13, BUD31, ZYX, DES, MOSPD1, MT1G, GTF3A, ELOVL2, LBH, IFRD1, ART3, YBX1, RUNX1,
TIMP4, GPNMB, CYBA, G0S2, CKAP4, TGIF1, COX6B1, APOD, SCD5, BACH2, ADGRE5, MB, ISG20, BAD, GALNT14, CDR2, EFNA1, MUC5AC, CLDN10, TIMP1, EIF2S3, PIK3R1, CTSE, RRAGD, MSX1,
BTG2, H1-0, MBD2, KRT14, ANXA4, FZD6, SP100, CHPT1, SOD2, KRT19, SEMA5A, MUC4, PSMA7, LRRFIP1, CXCL5, TMX4, CYP24A1, TMEM255A, TPM2, VGLL4, BRD4, NDRG2, ANKRD11, TFPI2, HSPH1,
TXNL4B, P4HA2, AGT, CYB5R2, OSER1, SLC19A2, FABP5, POR, ARHGEF6, SYNM, FTH1, POU4F1, EN1, FGB, ATP5MG, ZC3H12A, FOSL2, CDH2, ELF3, EIF5A, CYB5R1, STX4, RAB5IF, CD74, SAT1,
TRAF3IP2, CRYAB, ATP6AP1, C3orf52, CCNB1IP1, RUBCNL, C1S, ANXA11, PTP4A1, MICB, MBD1, PKP1, LGALS13, DTX4, MAP3K7CL, LITAF, VPREB1, DDX21, SPINK1, HOMER2, CIAO3, INPP4B, ACTA2, ACOX3, DDRGK1
